Organism: Homo sapiens
Source: KnockTF
Method: differential expression after knockdown or knockout of a transcription factor or cofactor; direction is not given

Most changed genes, in the source's order (500):
PTGS2, VNN1, C3, COL1A1, PI3, UBD, SLC39A6, NR3C2, COL4A5, BIRC3, HLA-B, ANXA8, CCL20, ANKRD33, G0S2, HLA-DRA, RASGRP3, SH3PXD2A, CXCL16, GULP1, ST3GAL5, LMLN, HSF2BP, GDF15, COL7A1,
PLPP3, ECE1, AKR1B1, HLA-DPA1, NUDT4, NRP1, PLAT, CTSD, CFB, IRF1, DCBLD1, INSIG1, EOGT, ZNF24, ADGRF5, RGL1, PARD6B, JAG1, VEZT, ARHGAP27, RARB, SLC26A6, SLPI, UCN2, ADAM10,
IRAK2, TSC22D3, FBXO32, BMF, CLASP2, MAF, EHF, RELB, ZMIZ1, DOCK9, G3BP2, SNAI2, BRSK2, HOXC4, SLC25A36, SEMA6C, CASK, B4GALT6, WFS1, ADAMTS9, EFNA1, IL32, UFM1, NOMO3, KIF21A,
PTPN22, TNS3, RRBP1, CBLB, FOLR3, POU2F2, PDIA4, MAP3K13, PRKDC, USP15, GRM8, SBNO1, OSCAR, LUM, DYNC1I1, FKRP, CERT1, ZNF675, SRP9, ZFYVE26, AMPD3, ZNF689, TM4SF19, VSIG1, LYPD1,
ZDHHC5, FAM53B, TRMT1L, SBSN, TICAM1, WDR47, CPEB4, DYNLRB2, ASB13, GCLM, COL15A1, DUSP6, ITGB7, TMEM263, P4HA1, DAB2, PTK6, AKR1B10, IFT38, ARSB, AK5, TRIM7, PPP4R2, TP53I11, PFKFB3,
RSPRY1, RAB40C, HERC6, GCNT3, NR2C2, STOX1, CARD6, CPLX1, SLC2A1, CNR1, TNFSF13B, SH2B1, NRCAM, ACVR1B, GFM2, TMEM50B, C6orf58, SLC67A2, TNIK, OASL, GALNT2, TRIM22, SLC6A8, TCN2, PIP5KL1,
CRYBA4, SORCS2, CASP1, SOCS5, HSPA1B, ARFGEF1, GPT, RAB27B, LHX6, NIPA1, TGFA, LRCH3, BLOC1S6, SLC18B1, CMTM1, CCR3, TRAF3IP3, ESR1, PDK1, STAT2, UCHL1, RGS7BP, HOXB6, NAV2, WDR19,
DICER1, SHBG, ZNF543, EPHA4, TAS2R14, DACT3, GPR146, PLGLB2, LAMA4, SLC7A7, TRPM8, ADIPOQ, MXI1, SPATA13, BRIP1, TUBA8, RDH8, SH3BP2, SCGB3A1, LRRC14, NDUFS1, ECD, TINF2, BLZF1, SLC35B4,
ZNF345, OR4S2, CTRC, KIR3DX1, ZFAND5, MAN1A1, BTN3A1, TAPBPL, SH3PXD2B, ZCCHC14, GPR153, CREB1, BIN2, MAFB, PLA2G1B, EIF4E, PCDHB8, ZMAT1, COG6, CCL28, H4C5, TMEM132D, LHX9, CCDC70, ERC2,
FTH1, TLR2, ENTHD1, SNN, CACNA1F, WBP1L, OR8D1, TMED2, ELAC1, ZMYND15, SOS1, TIAM1, LHB, PEX5L, ULBP2, SLC20A1, P2RX5, OR5D14, PLCL1, FANCF, TSNAX, ZNF770, LYZL4, HSD17B2, CDH3,
OLAH, IQGAP2, CLDN14, LIPH, E2F6, CEACAM3, DSG3, TULP4, OTUB2, KLF10, SLC10A7, LDLRAD1, MKRN3, HBG1, SOCS1, OR8K5, C1QTNF6, SPON1, ARNT, NOTCH3, SPTBN1, HSPA1L, GPX2, COL5A2, ZNF566,
FAM24A, EPC1, TMEM108, CARNMT1, RTP3, TSPAN13, ZC3H12B, SEMA3E, CAB39, AMY2A, MFAP3, KCTD1, POU6F1, COL24A1, XKRX, UBE2V1, DOLPP1, STK40, FOXD4, OTOGL, LGALS13, ZNF407, S100B, MGST1, NPR3,
WFDC9, APLN, NR1D2, PGF, PDE5A, BTG1, CCNJ, HBQ1, CFAP70, FGF7, ALDH1A3, MLYCD, GFI1, LHX3, RAD50, CLDN4, LRIF1, TKTL1, JAM2, CPEB1, CRYM, KRTAP3-3, SMAD1, PSPN, ABCA9,
OR8B2, TAF1L, RABEP2, SYNE1, NXF3, SLC29A3, CLPB, CDKN2AIP, CEBPB, CAPN7, IMPG1, PHACTR1, ABCC12, ULBP3, ATP1A2, AGO2, CD109, ZNF585B, ANKRD20A11P, ANKRD42, KRT27, OR10W1, TAPT1-AS1, TRPM3, HM13,
PIANP, UST, OVOL1, OR5W2, ROGDI, CCL1, C9, GTPBP1, MYO18A, GALR2, DLL4, LCE1B, NPY1R, JAG2, MMEL1, STT3B, TPCN2, OR52I1, ATP1A3, GFPT1, COPZ2, ARMCX1, CDX4, SLFN11, EPHB3,
TEP1, PAX8, TNIP3, TPH1, REST, KMT5B, GPR135, EGLN3, PPFIA1, ADAMTS12, ZC3HAV1L, PNLIP, OR10AG1, NLRX1, WBP2NL, OR6N1, EOLA1, QKI, GCH1, MTHFR, ANGPTL1, DNAJC5B, DEFB134, CACNA1S, ABTB2,
AKR1C3, TRIM6, HMGCR, SLC16A13, GRIK2, BTN3A3, LILRB3, WNT8A, ADAMTSL2, ADGRB2, C3orf18, PARP16, SSTR3, HTR2C, PRSS33, GIPC2, KCNG2, RAB40A, SH3BP5, ROCK1, CUL4A, CNBD2, STKLD1, ZC3H7B, NPHP3,
UTY, SLC2A10, B4GALNT2, DUSP7, DCHS1, ABCG8, OPRPN, TDRP, MFSD8, ELL3, NKIRAS1, PCDHA7, HTR4, FBXO25, SPARCL1, VPS33A, RAB2B, ANKRD6, C1R, HFM1, PRAM1, OR2T29, ABCA10, CYB561, LRRC37A,
AQP12A, POMC, GPR132, PALM2AKAP2, AR, MISP, RPA1, HYDIN, INTU, ENG, MORC3, CRIP1, ABCD2, PCK1, PLD1, UGT2B10, SIT1, KCNQ2, MTG2, AP3M1, GABRA3, SKIL, KCNMB3, HBB, RNF125,
PNLIPRP3, SPTBN5, ALG10, COL1A2, UNC45B, PITPNM2, KCTD7, MTNAP1, NPBWR2, NUAK1, FXYD1, LOC348840, SI, ARHGEF10L, LYSMD4, PDGFB, YPEL1, FSCN1, CIMAP2, LMNTD1, NOS3, FIGNL1, TRPM5, LINC02880, GALNT8

Perturbed factor: EZH2 (DataSet_03_339)
